Organism: Homo sapiens
Source: Harmonizome dataset LINCS L1000 CMAP Signatures of Differentially Expressed Genes for Small Molecules
Set type: small molecule perturbation
Association: gene-small molecule associations by differential expression of gene following small molecule perturbation
Measurement: gene expression by L1000 assay

Increased expression (90):
- RGCC (regulator of cell cycle)
- IFRD1 (interferon related developmental regulator 1)
- KYNU (kynureninase)
- IARS1 (isoleucyl-tRNA synthetase 1)
- PHLDA2 (pleckstrin homology like domain family A member 2)
- EDN3 (endothelin 3)
- MET (MET proto-oncogene, receptor tyrosine kinase)
- WARS1 (tryptophanyl-tRNA synthetase 1)
- SERPINB2 (serpin family B member 2)
- CA2 (carbonic anhydrase 2)
- AARS1 (alanyl-tRNA synthetase 1)
- CHST2 (carbohydrate sulfotransferase 2)
- ISG20 (interferon stimulated exonuclease gene 20)
- MT1X (metallothionein 1X)
- TPD52 (tumor protein D52)
- NEBL (nebulette)
- CLDND1 (claudin domain containing 1)
- RGS5 (regulator of G protein signaling 5)
- GADD45A (growth arrest and DNA damage inducible alpha)
- DHRS7 (dehydrogenase/reductase 7)
- CPE (carboxypeptidase E)
- TRIM2 (tripartite motif containing 2)
- HLA-E (major histocompatibility complex, class I, E)
- TSC22D3 (TSC22 domain family member 3)
- JUN (Jun proto-oncogene, AP-1 transcription factor subunit)
- ST18 (ST18 C2H2C-type zinc finger transcription factor)
- MT1E (metallothionein 1E)
- CEMIP (cell migration inducing hyaluronidase 1)
- SNAI2 (snail family transcriptional repressor 2)
- CD44 (CD44 molecule (IN blood group))
- ATF4 (activating transcription factor 4)
- PHGDH (phosphoglycerate dehydrogenase)
- RND3 (Rho family GTPase 3)
- DDIT3 (DNA damage inducible transcript 3)
- AZGP1 (alpha-2-glycoprotein 1, zinc-binding)
- GRB10 (growth factor receptor bound protein 10)
- OGT (O-linked N-acetylglucosamine (GlcNAc) transferase)
- CSTA (cystatin A)
- DDIT4 (DNA damage inducible transcript 4)
- FOSL1 (FOS like 1, AP-1 transcription factor subunit)
- KRT18 (keratin 18)
- CFD (complement factor D)
- SLC6A8 (solute carrier family 6 member 8)
- SERPINE1 (serpin family E member 1)
- NT5E (5'-nucleotidase ecto)
- STC2 (stanniocalcin 2)
- 1060P11.3
- DDX10 (DEAD-box helicase 10)
- HLA-DQA1 (major histocompatibility complex, class II, DQ alpha 1)
- EMP1 (epithelial membrane protein 1)
- IGFBP5 (insulin like growth factor binding protein 5)
- SYNJ2 (synaptojanin 2)
- ATF3 (activating transcription factor 3)
- DUSP6 (dual specificity phosphatase 6)
- MT1F (metallothionein 1F)
- S100A14 (S100 calcium binding protein A14)
- DCN (decorin)
- AREG (amphiregulin)
- COL6A1 (collagen type VI alpha 1 chain)
- VEGFA (vascular endothelial growth factor A)
- ASAP2 (ArfGAP with SH3 domain, ankyrin repeat and PH domain 2)
- PYGB (glycogen phosphorylase B)
- LAMP2 (lysosome associated membrane protein 2)
- GFPT1 (glutamine--fructose-6-phosphate transaminase 1)
- CTNND1 (catenin delta 1)
- HOMER3 (homer scaffold protein 3)
- TLE1 (TLE family member 1, transcriptional corepressor)
- AP2B1 (adaptor related protein complex 2 subunit beta 1)
- SARS1 (seryl-tRNA synthetase 1)
- STK39 (serine/threonine kinase 39)
- SLC38A1 (solute carrier family 38 member 1)
- PRNP (prion protein (Kanno blood group))
- PTN (pleiotrophin)
- NPDC1 (neural proliferation, differentiation and control 1)
- CLDN7 (claudin 7)
- TCEA1 (transcription elongation factor A1)
- EIF5 (eukaryotic translation initiation factor 5)
- IFI27 (interferon alpha inducible protein 27)
- CAPN2 (calpain 2)
- LGALS3 (galectin 3)
- UPP1 (uridine phosphorylase 1)
- PHLDA1 (pleckstrin homology like domain family A member 1)
- CRABP2 (cellular retinoic acid binding protein 2)
- MCL1 (MCL1 apoptosis regulator, BCL2 family member)
- TRIB3 (tribbles pseudokinase 3)
- YARS1 (tyrosyl-tRNA synthetase 1)
- EIF5A (eukaryotic translation initiation factor 5A)
- IPO13 (importin 13)
- MME (membrane metalloendopeptidase)
- ASNS (asparagine synthetase (glutamine-hydrolyzing))

Decreased expression (66):
ABCC4, AGR2, AK1, AKR1C2, ALDH1A1, AMACR, AMFR, BASP1, BIRC5, CCNA2, CCNF, CDC25A, CDKN1C, CEMIP2, CXCL5, CYP4B1, DAPK1, DHCR24, F2R, FABP5, FGB, FLRT3, FOLR1, GPX3, GTSE1,
HES1, HOXC6, HSD17B11, IGFBP4, IMPA2, KANK2, KIAA0232, KIF14, LBH, MARCKS, MEGF9, MYCBP, NME4, NPY, NT5DC2, NTS, PDK4, PRSS23, PSPH, RARRES1, RBP1, RBPMS, RPL31, RPS11, RUNX3,
SKP1, SLC27A2, SLPI, STAT3, TCIM, TESC, TFAP2B, TGFBR2, TMEM47, TMEM97, TNFSF10, TOB1, TOX3, TXNDC9, UPK1B, VAV3

Set: BRD-K64642496_-666_A549_24.0_h_40.0_um
